Organism: Homo sapiens
Source: Harmonizome dataset CMAP Signatures of Differentially Expressed Genes for Small Molecules
Set type: small molecule perturbation
Association: gene-small molecule associations by differential expression of gene following small molecule perturbation
Measurement: gene expression by microarray

Increased expression (100):
ACRV1, OR10H1, TCP10L3, OAS1, PDE10A, DMBT1, TTLL4, TFF1, BMP2, ETS1, ACSL5, NTF3, CFAP45, ALPK1, GPRC5A, PLEKHG3, SLC2A9, BCL11B, PTHLH, GABRR2, UTS2, MAP7, ETV1, AKAP12, TGFB2,
KRT6A, TFPI2, GPD1, CTH, PECAM1, ISG20, SLC35D1, EPAS1, PIK3CD, APOE, PADI2, PTGIS, PTPRU, URB1, AQP3, IL33R, CD55, SERPINB2, RERE, ABCA1, PDE4B, BCL2A1, C5, ARTN, POU2F2,
NR4A2, STOML1, PTGS2, CD24, CREM, PTGER3, ZNF343, BAAT, WSB1, DUSP1, KRT17, LAMA4, DNASE1L3, TP53I11, S100P, ZBTB38, LYPD3, AKR1C2, INSL4, DGCR2, ITPR1, IL11, ZNF639, PTGES, CD248,
CEMIP, STC1, SERPIND1, ARG2, ANXA10, GK, SMOX, HUWE1, IL1R2, COL3A1, PITPNC1, ABCG4, TNFSF15, C22orf46P, MYL10, CD68, MUC5AC, CEACAM6, TRIM29, TNS1, MCL1, SERPINB3, NPY, SUGP1, ZFP64

Decreased expression (97):
GPRIN2, RSPH14, ATXN2, INHBB, AURKC, SPTBN2, P2RY6, TFAP4, MXRA8, ERAP2, TKFC, CUEDC1, RAD54L2, APOL6, EDC4, FJX1, OPA3, IL11RA, FAM50B, ERMAP, TEX15, EHD3, MAP3K14, HLX, IFI6,
ATP6V1G2, SCN9A, CD82, PLK2, ARHGAP24, RUNX1-IT1, PCSK7, CD101, G0S2, NBEAL2, PODXL2, HPN, SLC50A1, MT1M, CCN1, SNPH, RNF2, ZNF442, DBNDD1, CAMKMT, FBXO2, DNAJA4, PTX3, NPDC1, TPRA1,
WDR25, EGF, ADGRB2, COBL, TRANK1, LIMD2, SUGCT, ADRB2, PRR16, OR1D2, ZDHHC18, GMPR, ZNF74, WNT7A, IQSEC2, TSC22D4, KCNS3, DMTN, FBXL7, GLS2, WDR4, PCDHA9, LMTK1, CCL27, ASPSCR1,
PLEKHM2, EEIG1, CRY2, FCGR2A, CBX4, FAT4, SLC22A14, CCDC85C, H3C8, EYA4, GBX2, LTC4S, LYRM9, TSPAN2, ARMCX4, LOC202181, VEZT, ROGDI, KRT31, B3GNT4, CDHR2, CCN2

Gene list: (-)-isoprenaline-4495
